Gene set: MGS1458 Murine satellite cells FACS purified age24mo v age12mo GSE50821
Species: Mus musculus
Database: Enrichr library SysMyo Muscle Gene Sets
Study: GSE50821
Set type: genes differentially expressed in disease samples or models against controls
Resource: http://sys-myo.rhcloud.com/

Down-regulated or lower (9):
- Btla (B and T lymphocyte associated)
- Calcr (calcitonin receptor)
- Ereg (epiregulin)
- Foxred2 (FAD-dependent oxidoreductase domain containing 2)
- Mylip (myosin regulatory light chain interacting protein)
- Plcl2 (phospholipase C-like 2)
- Slc10a6 (solute carrier family 10 (sodium/bile acid cotransporter family), member 6)
- Slc36a2 (solute carrier family 36 (proton/amino acid symporter), member 2)
- Spata24 (spermatogenesis associated 24)
